Organism: Homo sapiens
Source: Enrichr library LINCS L1000 Chem Pert
Set type: genes differentially expressed after treatment with a drug or compound
Resource: https://clue.io/

Up-regulated or higher (43):
- ABAT (4-aminobutyrate aminotransferase)
- ABCA1 (ATP binding cassette subfamily A member 1)
- ADCYAP1 (adenylate cyclase activating polypeptide 1)
- AKT3 (AKT serine/threonine kinase 3)
- AMDHD2 (amidohydrolase domain containing 2)
- APEH (acylaminoacyl-peptide hydrolase)
- ASGR2 (asialoglycoprotein receptor 2)
- B3GALT1 (beta-1,3-galactosyltransferase 1)
- BCL2L10 (BCL2 like 10)
- BRCA2 (BRCA2 DNA repair associated)
- CAST (calpastatin)
- CDKAL1 (CDKAL1 threonylcarbamoyladenosine tRNA methylthiotransferase)
- EPHX2 (epoxide hydrolase 2)
- FOSL1 (FOS like 1, AP-1 transcription factor subunit)
- FOXM1 (forkhead box M1)
- FUBP1 (far upstream element binding protein 1)
- GABRR2 (gamma-aminobutyric acid type A receptor subunit rho2)
- GAL (galanin and GMAP prepropeptide)
- GBE1 (1,4-alpha-glucan branching enzyme 1)
- GYS1 (glycogen synthase 1)
- HNRNPH2 (heterogeneous nuclear ribonucleoprotein H2)
- HSPA13 (heat shock protein family A (Hsp70) member 13)
- IER3 (immediate early response 3)
- IFT81 (intraflagellar transport 81)
- IMPG1 (interphotoreceptor matrix proteoglycan 1)
- IREB2 (iron responsive element binding protein 2)
- IRF1 (interferon regulatory factor 1)
- ITGB1BP1 (integrin subunit beta 1 binding protein 1)
- KCNK7 (potassium two pore domain channel subfamily K member 7)
- LDB3 (LIM domain binding 3)
- LST1 (leukocyte specific transcript 1)
- NRTN (neurturin)
- PAH (phenylalanine hydroxylase)
- PLEKHH3 (pleckstrin homology, MyTH4 and FERM domain containing H3)
- PTMA (prothymosin alpha)
- SYNE2 (spectrin repeat containing nuclear envelope protein 2)
- TALDO1 (transaldolase 1)
- TGM1 (transglutaminase 1)
- TGM2 (transglutaminase 2)
- TPI1 (triosephosphate isomerase 1)
- WASHC3 (WASH complex subunit 3)
- ZNF329 (zinc finger protein 329)
- ZNF821 (zinc finger protein 821)

Down-regulated or lower (43):
- ABCA4 (ATP binding cassette subfamily A member 4)
- ABCG1 (ATP binding cassette subfamily G member 1)
- ADH5 (alcohol dehydrogenase 5 (class III), chi polypeptide)
- APC (APC regulator of Wnt signaling pathway)
- APC2 (APC regulator of Wnt signaling pathway 2)
- ARHGAP35 (Rho GTPase activating protein 35)
- ARL2BP (ARF like GTPase 2 binding protein)
- ASPH (aspartate beta-hydroxylase)
- ATP6V1D (ATPase H+ transporting V1 subunit D)
- ATP6V1E1 (ATPase H+ transporting V1 subunit E1)
- B9D2 (B9 domain containing 2)
- BID (BH3 interacting domain death agonist)
- BIRC2 (baculoviral IAP repeat containing 2)
- BMP15 (bone morphogenetic protein 15)
- CALU (calumenin)
- CDK16 (cyclin dependent kinase 16)
- CELA2B (chymotrypsin like elastase 2B)
- DR1 (down-regulator of transcription 1)
- DTNA (dystrobrevin alpha)
- DYRK1B (dual specificity tyrosine phosphorylation regulated kinase 1B)
- ECD (ecdysoneless cell cycle regulator)
- EDDM3B (epididymal protein 3B)
- ERAL1 (Era like 12S mitochondrial rRNA chaperone 1)
- GADD45B (growth arrest and DNA damage inducible beta)
- GJB3 (gap junction protein beta 3)
- GRN (granulin precursor)
- GTF2H3 (general transcription factor IIH subunit 3)
- HAVCR1 (hepatitis A virus cellular receptor 1)
- HNRNPA3 (heterogeneous nuclear ribonucleoprotein A3)
- IGFBP1 (insulin like growth factor binding protein 1)
- IGFBP2 (insulin like growth factor binding protein 2)
- ITGB4 (integrin subunit beta 4)
- LDLRAP1 (low density lipoprotein receptor adaptor protein 1)
- NKAPD1 (NKAP domain containing 1)
- NOX4 (NADPH oxidase 4)
- NTRK2 (neurotrophic receptor tyrosine kinase 2)
- OGDH (oxoglutarate dehydrogenase)
- OLFML2B (olfactomedin like 2B)
- REX1BD (required for excision 1-B domain containing)
- SLC2A6 (solute carrier family 2 member 6)
- TLCD3A (TLC domain containing 3A)
- TMEM109 (transmembrane protein 109)
- YME1L1 (YME1 like 1 ATPase)

Gene set: CPC001 HA1E 24H-lawsone-10.0
